Set: BE-71-AV63_1uM
Species: Homo sapiens
Database: Harmonizome dataset NIBR DRUG-seq U2OS MoA Box Gene Expression Profiles
Description: Dose=1uM, N1-(2-Aminophenyl)-N7-phenylheptanediamide, HDACs targeting HDAC1, HDAC3 (Novartis, 9543539)
Link: https://pubchem.ncbi.nlm.nih.gov/compound/9543539
Set type: drug perturbation
Association: gene-drug perturbation associations by differential expression of gene following drug perturbation
Measurement: gene expression by RNA-seq

Increased expression (10):
PRAMEF9, PPDPF, LAS1L, BLOC1S1, LBHD1, RPS5, RHOG, GALR3, RRP9, MIEN1

Decreased expression (3):
RPL11, MPDU1, SDF2L1
